# Cortical Grin1 Cre Rescue GSE98729 2

Organism: Mus musculus
Source: Enrichr library RNAseq Automatic GEO Signatures Mouse
Set type: genes differentially expressed between conditions of a GEO RNA-seq study

Up-regulated or higher (250):
3110040N11Rik, A2m, Abcc9, Acan, Ace, Adamts15, Adamts2, Adcyap1, Adra1a, AIM1, Akap13, Alas2, Ankrd29, Anxa2, Anxa4, Aox3, Apol7a, Arnt2, Arsj, Ascc3, Asxl3, Bdnf, Birc6, Bub1b, C4bp,
C77370, Cacna1d, Cbln4, Ccdc9b, Ccnd1, Cd274, Cdh12, Cdh20, Cdh6, Cdhr2, Chp2, Cldn20, Clec16a, Clec18a, Cpne8, Crh, Crhbp, Cthrc1, Cyp26b1, Dab2, Dclk1, Dennd5b, Deptor, Derl3, Hrh2,
Disp2, Dnah11, Dnah8, Efcab6, Ehd3, Ehmt1, Emb, Eomes, Ep400, Epb41l2, Esr1, Fam234b, Fat1, Fat3, Fbn2, Fgfbp1, Fgfr2, Fst, Fut2b, Gabra2, Galnt17, Gdf11, Gfpt1, Gins3, Gm12161,
Gm14121, Gm14296, Gm14325, Gm14740, Gm14849, Gm15459, GM28285, Gm9785, Gria4, Grin2b, H2ac25, H2bc6, Hbb-bt, Hmmr, Hpcal4, Hsp90b1, Hspb3, Hsph1, Hydin, Igf1, Igf2r, Ikbkg, Inhba, Isg20, Kcnh5,
Elk1, Kcnk15, Kcnq1, Kit, Klhl11, Klhl30, Klk14, Lama4, Layn, LHFP, Lhx9, Lingo2, Llgl2, Lnpep, Lpin2, Lrp1b, Ltbp2, Macf1, Man1a, Map10, Marchf8, Mdga1, Medag, Mest, Mrs2,
Myo15b, Nmi, Myof, Nabp1, Nanp, Nav1, Ncoa4, Necab1, Nlrx1, Nos1, Nppa, Nptx2, Npy, Nrep, Nrip3, Nrsn1, Ntng1, Ntrk2, Nup205, Nyap2, Ogn, Olfml2b, Or2h1b, Or2t1, Oxr1,
Pam, Pappa, Pcdh15, Pcdh20, Pcdha12, Pcdhb11, Pcdhb2, Pcdhb3, Pcdhga10, Pcdhga3, Pcdhga5, Pcdhgb1, Pcdhgb6, Pcnx1, Pecam1, Peg10, Pex5, Phc3, Pheta2, Pin4-ps, Plb1, Plcxd2, Polr2a, Pou3f2, Ppm1h,
Prpf8, Prrc2c, Ptpn4, Ptprk, Ptprn2, Qtrt2, Rab3gap2, Rad9b, Radx, Ralgapa2, Reln, Rgs4, Rgs5, Rlbp1, Robo2, RP23-179K7.3, Rxfp1, Scg2, Scgn, Scube1, Sel1l, Sema3d, Serpind1, Setbp1, Sfrp1,
Shisa3, Slc16a10, Slc22a1, Slc22a3, Slc23a2, Slc2a13, Slc40a1, Slc4a7, Slc8a1, Snrnp200, Sorl1, Sox11, Sst, Stat1, Stat4, Stxbp5, Stxbp5l, Synpr, Tbc1d24, Tdrd1, Tenm4, Tex11, Tex15, Timp2, Tjp1,
Tlr12, Tm6sf1, Tmem150b, Tmem245, Tmem269, Tmem35b, Tmem94, Trpc4, Trpc5, Ucma, Vps13c, Vps13d, Washc2, Washc4, Wdfy3, Wdr6, Wnt9b, Zc3h12c, Zfhx4, Zfp369, Zfp518b, Zfp532, Zfp57, Zfp781b, Zfp871

Down-regulated or lower (250):
Them6, Il33, B230217C12Rik, Snap25, Grin1, Hras, Tagln3, Lurap1, Ramac, Ppp1r1a, Ccdc124, Endou, Ptms, Rbfox3, Klf9, Ldhb, Id2, Fxyd7, Camkk1, Lrrc26, Crym, Adam23, Kiss1, Ppp3ca, Itpka,
Coa8, Sertad1, Cyp2j12, Cd34, Llph, Cplx2, Kbtbd11, Nt5c, Junb, 2210016L21Rik, B4galnt3, Inf2, Eif2b2, Cks1b, Egln1, Rara, Chrnb3, Camkk2, Gm12537, Got1l1, Cyp51, Dusp26, Myh7, Pdzd2, Crip2,
Lrg1, Gm8407, Ttc9b, Tuba4a, Tmem50a, 5031439G07Rik, Plekha7, Dhcr24, Numbl, Vstm2l, Jam3, Zfp189, Bhlhe40, Fth1, Kcng1, Klf10, Fbxo7, Hdgfl2, Rps6ka2, Tmem121b, Msmo1, Raly, Foxo3, Gm15481, Camk2b,
Kcnk2, H2-T7, Or51e2, Tdrp, Fam3c, Coq10b, Tesc, Nsun7, Arhgap10, Scn3b, Klc2, Krt12, Lxn, Gucy2g, Stk32c, Rai14, Cabp1, Arhgef2, Rragd, Tmem210, E2f2, Hscb, Necab3, D430019H16Rik, Cracdl,
Tnnc1, Agfg2, Tcap, Vcpkmt, Bhlhe22, Igsf21, Stard10, Reep2, Mpped2, Etfb, Kcnv1, Fkbp1a, Nup50l, Lamc2, Camk1d, Slc8a2, Nhp2, Hsd11b1, Ehd1, Hspa12a, Csgalnact1, Hipk4, Tmem158, Susd2, Jsrp1,
Lsm12, Cacnb3, Prc1, Crb1-ps, GM13225, Tnfaip3, Ngef, Syt17, Tsnax, Sox8, Nab2, Rph3a, Tnnt2, Matn2, Mypn, Heph, Pfdn2, Grp, Rflnb, Zfp423, Pcp4, Fbll1, Rilpl1, Dtd1, Snrpb,
Rp9, Rab3ip, Kcnh3, Myo5b, Tfrc, Col17a1, Fdft1, Kcng2, Ldha, Serpinb8, Cwh43, Stmn4, Jdp2, Ccdc184, Basp1, Col25a1, Gtf2f1, Palm3, Zfp948, Nanos2, Hpca, Lmna, Alg1, Kcnh4, Rasl10a,
Ramp1, H2-Q6, Kcnmb4, Lypd1, Palmd, Arl4d, Atp2b4, Ebf2, Cygb, Alox12b, Zfp46, Adrb1, Eya4, Ccdc88c, Fdps, Cyp7b1, Plk3, R3hdm4, Plk5, Dusp7, Gsr, Per2, Diras2, Chrna4, Dnaaf11,
Septin5, H2bc24, Nrn1, Flot2, Wipf3, Rbm3, Enkd1, Fgf13, Rnd1, Rhbdl3, Cry2, Pgpep1l, Trib1, Sqle, Cby1, Il2rg, Jpt1, Fis1, Gm4034, Uchl1, Gabrd, Rbfox1, Ccdc3, Folh1, Chrm4,
Camk2n1, RP23-220F20.2, Vti1b, Gm10570, Col6a3, Ddc, Tprg1l, Mrps33, Cadm4, Tbc1d9b, Nr4a1, Glrx, Ncald, Pln, Per1, Otulinl, Fam131a, Tmsb4x, Atp5po, Cpne5, Pop5, Mdfic2, Ctxn1, Rccd1, Ldlr

Study: GSE98729
